Gene list: GSE104022 1 V 7 TAMOXIFEN MOUSE
Species: Mus musculus
Database: Enrichr library RummaGEO DrugPerturbations 2025
Study: GSE104022
Set type: genes differentially expressed after treatment with a drug or compound
Resource: https://rummageo.com/

Down-regulated or lower (23):
Rpl32 Rpl11 Rpl28 Myl6 Rps10 Atp6v1g1 Rbm8a Rpl30 Nphs1 Rpl27a Klf10 Rps16 Rps15 Ufc1 Ptms Rpl21 Plac9 Eif5b Serf2 Rps23 Sec61g Anp32b Rps24
